# Dexmedetomidine_NCI-H23

Organism: Homo sapiens
Source: Harmonizome dataset Tahoe Therapeutics Tahoe 100M Perturbation Atlas
Set type: drug perturbation
Association: gene-drug perturbation associations by differential expression of gene following drug perturbation
Measurement: gene expression by RNA-seq

Dexmedetomidine perturbation in NCI-H23 cell line (Tahoe Therapeutics)

Increased expression (100):
- PABPC1 (poly(A) binding protein cytoplasmic 1)
- AKAP12 (A-kinase anchoring protein 12)
- VIM (vimentin)
- PTMA (prothymosin alpha)
- EEF2 (eukaryotic translation elongation factor 2)
- HSP90AB1 (heat shock protein 90 alpha family class B member 1)
- TPI1 (triosephosphate isomerase 1)
- GAPDH (glyceraldehyde-3-phosphate dehydrogenase)
- TFPI2 (tissue factor pathway inhibitor 2)
- MKI67 (marker of proliferation Ki-67)
- RPL26 (ribosomal protein L26)
- RPS3 (ribosomal protein S3)
- SLC2A3 (solute carrier family 2 member 3)
- PFN1 (profilin 1)
- MT2A (metallothionein 2A)
- RPL12 (ribosomal protein L12)
- PHLDA1 (pleckstrin homology like domain family A member 1)
- TOP2A (DNA topoisomerase II alpha)
- POTEF (POTE ankyrin domain family member F)
- RPL5 (ribosomal protein L5)
- PRRC2C (proline rich coiled-coil 2C)
- RPLP1 (ribosomal protein lateral stalk subunit P1)
- RPS8 (ribosomal protein S8)
- TM4SF1 (transmembrane 4 L six family member 1)
- H1-0 (H1.0 linker histone)
- RPL37A (ribosomal protein L37a)
- NAP1L1 (nucleosome assembly protein 1 like 1)
- RPS12 (ribosomal protein S12)
- RPL18 (ribosomal protein L18)
- RBM25 (RNA binding motif protein 25)
- RPL17-C18orf32 (RPL17-C18orf32 readthrough)
- PGK1 (phosphoglycerate kinase 1)
- PRRC2A (proline rich coiled-coil 2A)
- RPLP2 (ribosomal protein lateral stalk subunit P2)
- EGR1 (early growth response 1)
- GRAMD1B (GRAM domain containing 1B)
- YBX1 (Y-box binding protein 1)
- CALM2 (calmodulin 2)
- KRT18 (keratin 18)
- NUCKS1 (nuclear casein kinase and cyclin dependent kinase substrate 1)
- PTMS (parathymosin)
- HSPD1 (heat shock protein family D (Hsp60) member 1)
- PER1 (period circadian regulator 1)
- NACA (nascent polypeptide associated complex subunit alpha)
- RPS20 (ribosomal protein S20)
- TMSB10 (thymosin beta 10)
- RPL32 (ribosomal protein L32)
- RPL11 (ribosomal protein L11)
- SRP72 (signal recognition particle 72)
- RPS21 (ribosomal protein S21)
- SRRM2 (serine/arginine repetitive matrix 2)
- SRRM1 (serine and arginine repetitive matrix 1)
- EEF1A1 (eukaryotic translation elongation factor 1 alpha 1)
- FLNA (filamin A)
- RPS27 (ribosomal protein S27)
- MYL12B (myosin light chain 12B)
- HSP90B1 (heat shock protein 90 beta family member 1)
- TLN1 (talin 1)
- TPM3 (tropomyosin 3)
- BRD4 (bromodomain containing 4)
- RPL19 (ribosomal protein L19)
- ATXN2L (ataxin 2 like)
- RPL36 (ribosomal protein L36)
- PRPF40A (pre-mRNA processing factor 40A)
- WASF2 (WASP family member 2)
- NCAPD2 (non-SMC condensin I complex subunit D2)
- SET (SET nuclear proto-oncogene)
- RPS4X (ribosomal protein S4 X-linked)
- SEPTIN7 (septin 7)
- RACK1 (receptor for activated C kinase 1)
- RPS24 (ribosomal protein S24)
- NCOR2 (nuclear receptor corepressor 2)
- ACTG1 (actin gamma 1)
- ANKRD12 (ankyrin repeat domain 12)
- EIF1 (eukaryotic translation initiation factor 1)
- ASXL2 (ASXL transcriptional regulator 2)
- RPS29 (ribosomal protein S29)
- RPS2 (ribosomal protein S2)
- HMGA1 (high mobility group AT-hook 1)
- LENG8 (leukocyte receptor cluster member 8)
- RPL37 (ribosomal protein L37)
- FAM162A (family with sequence similarity 162 member A)
- KDM3A (lysine demethylase 3A)
- WDR45B (WD repeat domain 45B)
- RPL23 (ribosomal protein L23)
- LOC112694756 (uncharaterized LOC112694756)
- RPL23A (ribosomal protein L23a)
- RPL13A (ribosomal protein L13a)
- DDX39B (DExD-box helicase 39B)
- GOLT1B (golgi transport 1B)
- SON (SON DNA and RNA binding protein)
- TAGLN2 (transgelin 2)
- YBX3 (Y-box binding protein 3)
- ROCK1 (Rho associated coiled-coil containing protein kinase 1)
- S100A6 (S100 calcium binding protein A6)
- UBE2K (ubiquitin conjugating enzyme E2 K)
- PXDN (peroxidasin)
- RPL35 (ribosomal protein L35)
- VPS72 (vacuolar protein sorting 72 homolog)
- PFDN2 (prefoldin subunit 2)

Decreased expression (100):
- PDE4D (phosphodiesterase 4D)
- ITPR2 (inositol 1,4,5-trisphosphate receptor type 2)
- RAD51B (RAD51 paralog B)
- THSD4 (thrombospondin type 1 domain containing 4)
- MCL1 (MCL1 apoptosis regulator, BCL2 family member)
- FBXO11 (F-box protein 11)
- OSMR (oncostatin M receptor)
- VCL (vinculin)
- PDE10A (phosphodiesterase 10A)
- HERC4 (HECT and RLD domain containing E3 ubiquitin protein ligase 4)
- NABP1 (nucleic acid binding protein 1)
- TANC2 (tetratricopeptide repeat, ankyrin repeat and coiled-coil containing 2)
- RAB7A (RAB7A, member RAS oncogene family)
- ZCCHC7 (zinc finger CCHC-type containing 7)
- IGF1R (insulin like growth factor 1 receptor)
- LRPPRC (leucine rich pentatricopeptide repeat containing)
- TAS2R14 (taste 2 receptor member 14)
- HNRNPA2B1 (heterogeneous nuclear ribonucleoprotein A2/B1)
- IMMP2L (inner mitochondrial membrane peptidase subunit 2)
- EXT1 (exostosin glycosyltransferase 1)
- ITGB1 (integrin subunit beta 1)
- EXOC4 (exocyst complex component 4)
- RPL35A (ribosomal protein L35a)
- ATXN1 (ataxin 1)
- CSGALNACT1 (chondroitin sulfate N-acetylgalactosaminyltransferase 1)
- MTHFD1L (methylenetetrahydrofolate dehydrogenase (NADP+ dependent) 1 like)
- SCD (stearoyl-CoA desaturase)
- PRH1 (proline rich protein HaeIII subfamily 1)
- EIF4G3 (eukaryotic translation initiation factor 4 gamma 3)
- AFF3 (ALF transcription elongation factor 3)
- DENND5B (DENN domain containing 5B)
- TXNRD1 (thioredoxin reductase 1)
- HSPA5 (heat shock protein family A (Hsp70) member 5)
- KPNA4 (karyopherin subunit alpha 4)
- TRIP12 (thyroid hormone receptor interactor 12)
- PPP6R3 (protein phosphatase 6 regulatory subunit 3)
- NCOA7 (nuclear receptor coactivator 7)
- SMURF2 (SMAD specific E3 ubiquitin protein ligase 2)
- FMNL2 (formin like 2)
- AGAP1 (ArfGAP with GTPase domain, ankyrin repeat and PH domain 1)
- YAP1 (Yes1 associated transcriptional regulator)
- PITPNC1 (phosphatidylinositol transfer protein cytoplasmic 1)
- ZFAND3 (zinc finger AN1-type containing 3)
- USP34 (ubiquitin specific peptidase 34)
- INTS6 (integrator complex subunit 6)
- VMP1 (vacuole membrane protein 1)
- BIRC6 (baculoviral IAP repeat containing 6)
- SETX (senataxin)
- GBE1 (1,4-alpha-glucan branching enzyme 1)
- MED13L (mediator complex subunit 13L)
- RIMS2 (regulating synaptic membrane exocytosis 2)
- ZSWIM6 (zinc finger SWIM-type containing 6)
- FNDC3B (fibronectin type III domain containing 3B)
- CCNL1 (cyclin L1)
- WWOX (WW domain containing oxidoreductase)
- EML4 (EMAP like 4)
- SETD5 (SET domain containing 5)
- HLA-B (major histocompatibility complex, class I, B)
- PTK2 (protein tyrosine kinase 2)
- AEBP2 (AE binding protein 2)
- CAMKMT (calmodulin-lysine N-methyltransferase)
- NIPBL (NIPBL cohesin loading factor)
- SENP6 (SUMO specific peptidase 6)
- TPM4 (tropomyosin 4)
- ZBTB20 (zinc finger and BTB domain containing 20)
- RSF1 (remodeling and spacing factor 1)
- PHLDB2 (pleckstrin homology like domain family B member 2)
- SHANK2 (SH3 and multiple ankyrin repeat domains 2)
- CDK13 (cyclin dependent kinase 13)
- AP1S3 (adaptor related protein complex 1 subunit sigma 3)
- STAT1 (signal transducer and activator of transcription 1)
- UBE2H (ubiquitin conjugating enzyme E2 H)
- DOCK5 (dedicator of cytokinesis 5)
- CACNA2D1 (calcium voltage-gated channel auxiliary subunit alpha2delta 1)
- BABAM2 (BRISC and BRCA1 A complex member 2)
- GNB1 (G protein subunit beta 1)
- EPC2 (enhancer of polycomb 2)
- LRBA (LPS responsive beige-like anchor protein)
- TBC1D5 (TBC1 domain family member 5)
- ATRX (ATRX chromatin remodeler)
- SSH2 (slingshot protein phosphatase 2)
- SEMA3C (semaphorin 3C)
- SUPT3H (SPT3 homolog, SAGA and STAGA complex component)
- ERRFI1 (ERBB receptor feedback inhibitor 1)
- IFI6 (interferon alpha inducible protein 6)
- MACF1 (microtubule actin crosslinking factor 1)
- HMGA2 (high mobility group AT-hook 2)
- ADIPOR2 (adiponectin receptor 2)
- RYR3 (ryanodine receptor 3)
- WNT2B (Wnt family member 2B)
- PATJ (PATJ crumbs cell polarity complex component)
- VPS13B (vacuolar protein sorting 13 homolog B)
- SF3B1 (splicing factor 3b subunit 1)
- PTPN12 (protein tyrosine phosphatase non-receptor type 12)
- CCDC91 (coiled-coil domain containing 91)
- CTNNA1 (catenin alpha 1)
- PARD3 (par-3 family cell polarity regulator)
- CDKAL1 (CDKAL1 threonylcarbamoyladenosine tRNA methylthiotransferase)
- KDM2A (lysine demethylase 2A)
- LOC102724023 (glutamine amidotransferase class 1 domain containing 3B)
